GSE142210 9 V 1 PANOBINOSTAT HUMAN (part 1 of 2)
Homo sapiens, Enrichr library RummaGEO DrugPerturbations 2025

Study: GSE142210
Set type: genes differentially expressed after treatment with a drug or compound
Resource: https://rummageo.com/

Up-regulated or higher (1475):
A4GALT, AAMDC, ABAT, ABCA3, ABCA7, ABCB9, ABCD3, ABCG1, ABCG4, ABHD2, ABHD6, ABLIM1, ABLIM2, ABTB2, ABTB3, ACAA1, ACACA, ACADSB, ACAP1, ACBD4, ACBD7, ACER2, ACLY, ACO1, ACOT13,
ACSF2, ACSL3, ACSL6, ACSS2, ACTG1, ACTN4, ADAM11, ADAM15, ADAMTS15, ADARB1, ADAT1, ADCK5, ADGRB2, ADGRG1, ADGRL1, ADIPOR1, ADIPOR2, ADISSP, AFAP1, AFG2A, AGAP2, AGFG2, AGTPBP1, AHCYL1, AHCYL2,
AHNAK2, AHR, AIF1L, AK1, AKAP13, AKR1A1, AKT3, AKTIP, ALAD, ALDH1A1, ALDH4A1, ALDH6A1, ALKBH5, ALS2, AMPH, ANKDD1A, ANKEF1, ANKRD13A, ANKRD33B, ANKS6, ANKZF1, ANO10, ANO8, ANXA1, ANXA5,
AP1B1, AP1S3, AP2A1, AP2B1, AP3M1, AP4E1, APEH, AQP3, ARC, ARFGEF3, ARG2, ARHGAP17, ARHGAP26, ARHGAP9, ARHGEF3, ARHGEF7, ARK2N, ARL15, ARL4C, ARL4D, ARMH4, ARRB2, ARSK, ARVCF, ASAP1,
ASAP3, ASB6, ASIC1, ASMTL, ASNS, ASPHD2, ASPNAT, ASRGL1, ASS1, ATCAY, ATF3, ATG2A, ATG2B, ATG4A, ATOX1, ATP13A2, ATP1A3, ATP1B2, ATP2B4, ATP6V0A1, ATP6V0D1, ATP6V0E2, ATP6V1A, ATP6V1B2, ATP6V1C1,
ATP6V1D, ATP6V1H, ATP7B, ATP8A1, AVPI1, AZGP1, AZIN2, B3GNT7, B4GALNT3, B4GALT1, B4GALT5, BACE1, BAD, BAIAP2, BAIAP3, BBS12, BBS7, BBS9, BCAS3, BCAS4, BCKDK, BCORL1, BICDL1, BLTP2, BLVRA,
BMAL1, BMERB1, BMP2K, BMP6, BNIP3L, BPGM, BRI3BP, BSCL2, BTG1, C1orf226, C1orf74, C2CD2L, C2orf81, C6orf89, C7orf57, CA12, CA13, CABLES2, CACFD1, CACNA1G, CACNB4, CACNG7, CACUL1, CADM3, CADM4,
CALCOCO1, CALM1, CALM3, CALR, CAMK2G, CAMK2N2, CAMK4, CAMKV, CAMLG, CAMSAP3, CAPN5, CARHSP1, CARMIL2, CASP9, CASTOR2, CASZ1, CAVIN1, CBL, CBR1, CCDC112, CCDC126, CCDC184, CCDC47, CCDC69, CCDC85C,
CCDC87, CCM2L, CCNYL1, CCS, CCSER2, CD59, CD81, CDC37, CDC42EP3, CDH22, CDK18, CDK2AP2, CDK5R2, CDKL5, CDKN1C, CDKN2B, CDKN2D, CDON, CDPF1, CDYL2, CELSR2, CEND1, CEP104, CEP131, CEP19,
CEP70, CERS6, CES1, CETN2, CFAP263, CFAP99, CFH, CGN, CGNL1, CHCHD7, CHEK2, CHMP1B, CHORDC1, CHRM4, CHRNB2, CHST1, CHST11, CHST2, CITED2, CITED4, CKB, CLASP1, CLCN3, CLCN4, CLDN4,
CLEC16A, CLEC2D, CLIC4, CLIP2, CLPTM1, CLSTN1, CLSTN3, CLTCL1, CLU, CNIH2, CNN1, CNNM4, COG2, COL1A1, COL26A1, COL2A1, COL5A3, COQ10A, CORIN, CORO1A, CORO2A, COTL1, COX6B2, CPLX1, CPM,
CPNE3, CRABP2, CREG1, CRIP2, CRIPT, CRK, CRLF1, CRYZL1, CTC1, CTR9, CTTNBP2NL, CXADR, CYB5R1, CYFIP2, CYP1A1, CYP2R1, CYP2U1, CYP39A1, CYP46A1, CYP4F22, CYRIA, CYSTM1, CYTH1, CYTH3, DAAM1,
DACT3, DAG1, DAGLB, DAPK1, DCTN1, DCTPP1, DCUN1D2, DCXR, DDAH2, DDIT4, DENND2C, DENND3, DENND4A, DEPDC7, DEPTOR, DES, DFFA, DGAT1, DGKA, DGKQ, DHCR24, DHDH, DHRS1, DHRS2, DHX40,
DIP2B, DIRAS1, DISP2, DKK3, DLC1, DLGAP3, DLST, DLX3, DLX4, DNAAF3, DNAH3, DNAH6, DNAI3, DNAI7, DNAJB1, DNAJC1, DNAJC12, DNAJC5, DNAJC6, DNAL1, DNER, DNM1, DNM2, DNM3, DNPEP,
DOCK4, DOCK6, DOCK9, DOK7, DOP1A, DOP1B, DPF3, DPY19L1, DPYSL5, DRC10, DRC12, DRD2, DUSP12, DUSP9, DYNLL2, DYNLT3, DYRK3, EDA, EDEM1, EEF2, EEFSEC, EEIG2, EFCAB12, EFCAB14, EFEMP1,
EFHC1, EFHD1, EFL1, EFNA3, EFNB2, EFNB3, EFR3B, EGFL7, EGLN3, EHBP1L1, EHD4, EIF4A3, EIF4E3, EIF4EBP2, ELAPOR2, ELMOD1, ELOF1, ELOVL3, ELOVL4, EML2, EML6, ENDOD1, ENO2, ENOX1, ENPP2,
ENTPD5, EPAS1, EPB41L5, EPHA7, EPHB3, EPHB6, EPN2, EPS15, EPS8, EPS8L2, ERBB3, ERC1, ERCC2, ETFBKMT, ETHE1, ETNK2, EVI5, EVI5L, EXOC3, EXOC6B, EXPH5, EZR, F11R, F2RL1, FA2H,
FAIM2, FAM110B, FAM117A, FAM131B, FAM131C, FAM171A2, FAM171B, FAM220A, FAM234B, FAM43B, FAM53C, FAM89A, FAM89B, FAM8A1, FAN1, FANK1, FAR1, FARP2, FASN, FBH1, FBN2, FBXO25, FBXO3, FBXO31, FBXO33,
FCHO1, FCSK, FDFT1, FDXR, FGD4, FGD6, FGFR4, FHDC1, FITM2, FKBP1B, FKBP5, FLNB, FMNL2, FNBP1L, FOXN3, FOXO1, FOXO4, FOXO6, FRAS1, FRMD5, FRYL, FSCN1, FSD1, FSTL3, FURIN,
FXR2, FXYD6-FXYD2, FXYD7, FYN, FZD4, FZD9, G3BP2, GABARAPL2, GABRQ, GALK2, GALNT10, GALNT12, GALT, GAMT, GAPDH, GAPVD1, GARNL3, GATM, GCDH, GCH1, GCHFR, GDE1, GDF11, GDI1, GDPD5,
GDPGP1, GET1-SH3BGR, GFPT2, GFRA2, GGA2, GGCX, GIPC1, GJA3, GJC2, GLCE, GLIPR2, GLO1, GLS2, GLYR1, GM2A, GMCL1, GMDS, GMPR, GNAI2, GNAZ, GNPTAB, GNS, GOLM2, GPC2, GPD1L,
GPN3, GPR155, GPR162, GPRC5A, GPRIN1, GPS2, GPT2, GPX3, GRAMD1B, GRAMD1C, GRAMD4, GRB2, GRHL1, GRPEL1, GSK3B, GSKIP, GSN, GTF2E2, GXYLT2, GZF1, H1-0, H1-10, H1-2, H2AZ2, H2BC21,
H3-3B, H4C15, HABP4, HADHA, HADHB, HAGH, HAP1, HCAR2, HDAC11, HDAC3, HEATR5A, HECTD3, HERC1, HERC5, HES2, HES6, HES7, HEXIM1, HEY2, HIBCH, HID1, HIF1A, HIF1AN, HIP1, HIP1R,
HLA-DMB, HLA-E, HLTF, HMG20B, HMGCS1, HMOX1, HOMER1, HOMER2, HOOK2, HOXB13, HPCAL1, HPCAL4, HPSE, HS1BP3, HS6ST1, HSD17B8, HSDL1, HSDL2, HSP90AA1, HSPA1A, HSPA1B, HSPA4L, HSPA5, HTR1D, HYKK,
HYOU1, ID4, IDH1, IDH3A, IDI1, IDS, IER5, IFFO2, IFI30, IFT52, IFT70A, IFT80, IGF2R, IGFBP3, IGSF8, IGSF9B, IKZF2, IL17RD, IL21R, ILDR2, ILRUN, IMPDH2, INAFM1, INPP5F, INPP5K,
INSIG1, IPO13, IQUB, IRF8, IRGM, IRS2, ISYNA1, ITGA7, ITGB1, ITGB4, IZUMO4, JAG2, JAM3, JARID2, JPT1, JUP, KATNB1, KCNAB2, KCNG1, KCNH2, KCNH3, KCNJ10, KCNMB4, KCNN1, KCNN3,
KCNQ2, KCTD17, KCTD20, KDELR2, KDM1A, KDM1B, KDM5A, KDM7A, KHDRBS3, KHK, KIAA0319, KIAA0513, KIAA1191, KIAA1671, KIDINS220, KIF13B, KIF1B, KIF20B, KIF21B, KIF3A, KIF3B, KIF3C, KIF5C, KIRREL2, KLF15,
KLHDC10, KLHL24, KLHL25, KLHL7, KLHL8, KLLN, KPNA6, KREMEN1, KSR1, L2HGDH, L3MBTL3, LCMT1, LDHD, LGALSL, LGI3, LGMN, LHFPL2, LIPH, LITAF, LLGL2, LMBR1, LMCD1, LMOD1, LMTK2, LMTK3,
LOC112694756, LPCAT1, LPCAT3, LPIN1, LRATD2, LRBA, LRCH2, LRIG1, LRRC1, LRRC20, LRRC49, LRRC8B, LTA4H, LTN1, LUZP1, LYPD6, LYST, LZTS1, LZTS3, MAFK, MAML3, MAN1A1, MAN1A2, MAN1C1, MAOA,
MAP1LC3B, MAP1LC3B2, MAP2K3, MAP2K6, MAP3K3, MAP4K2, MAP9, MAPK8IP1, MAPK8IP2, MAPK9, MAPKAPK2, MAPKBP1, MAPRE1, MAPRE2, MAPRE3, MAPT, MARCHF2, MARK4, MAST3, MATCAP2, MBTPS1, MCAM, MCOLN1, MCU, MED20,
MED29, MERTK, METAP1, METAP2, MFN1, MFSD12, MGAT4A, MICA, MICAL2, MICB, MICU1, MIMS2, MINDY3, MKNK1, MKNK2, MLEC, MLF1, MLF2, MLLT3, MLXIPL, MMEL1, MMGT1, MMP1, MMP13, MMP15,
MNAT1, MOB3A, MOCS1, MORN5, MOSPD1, MPND, MPP2, MPP7, MPV17L2, MSRB1, MSX2, MT1X, MTHFD2, MTMR10, MTRF1L, MTUS1, MXD1, MXI1, MXRA7, MYCL, MYEF2, MYO1E, MYORG, MYRF, MYZAP,
NABP1, NACAD, NANOS1, NANS, NAPSA, NATD1, NBEA, NCALD, NCAM1, NCEH1, NCKIPSD, NCOA3, NDRG1, NDRG3, NDRG4, NECAP2, NFIL3, NFS1, NGFR, NHERF1, NIBAN1, NIM1K, NIPAL3, NIT1, NKD1,
NKX3-1, NLRP1, NME7, NMNAT2, NMRK1, NMT2, NOMO3, NOS1AP, NOSIP, NOTCH3, NOVA2, NPC1, NPL, NPLOC4, NPTXR, NQO2, NR3C2, NRAS, NRGN, NRTN, NRXN2, NSF, NSFL1C, NSG1, NTNG2,
NUDT11, NUDT4, NXF1, NXPH3, NXPH4, OASL, OAZ2, OCEL1, OCLN, OGDH, OLFM2, OLFML2A, ORMDL3, OSBP, OSBPL11, OSBPL6, OSBPL9, OSER1, OSTF1, OTUD7A, OTUD7B, OTULINL, OXSR1, P2RX7, PABIR2,
PABPC1, PACSIN1, PACSIN2, PADI2, PAFAH1B3, PAIP2B, PALM3, PAQR8, PARD6A, PARM1, PAWR, PBX1, PBXIP1, PCBP3, PCDH1, PCDH9, PCTP, PCYOX1, PCYOX1L, PCYT1B, PDE2A, PDE4DIP, PDE6D, PDGFRL, PDK2,
PDK3, PDPK1, PDXP, PDZD7, PDZD8, PEDS1, PEDS1-UBE2V1, PEG10, PELI1, PELI3, PEX5, PFKFB2, PFKFB3, PFKFB4, PFKM, PGM2L1, PGPEP1, PHAF1, PHGDH, PHOSPHO1, PI4K2A, PICALM, PIERCE1, PIGQ, PIK3C2A,
PIK3CB, PIK3R2, PIK3R3, PIM2, PINK1, PITPNA, PITPNM1, PITRM1, PJA2, PKIA, PKM, PKNOX2, PKP2, PLA2G12A, PLAAT3, PLAC1, PLAG1, PLAT, PLCB3, PLCD1, PLCD3, PLCG2, PLCL1, PLCXD2, PLD2,
PLEKHB2, PLEKHG5, PLEKHH2, PLEKHM3, PLIN5, PLPP6, PLPPR2, PLS1, PLXNA3, PMEL, PNMA2, PNPLA2, PNPLA8, PODXL, POLR2E, POLR3GL, PPARGC1A, PPFIA1, PPIP5K1, PPL, PPM1E, PPM1G, PPM1J, PPM1L, PPP1R14C,
PPP1R21, PPP1R3C, PPP2R2C, PPP2R3A, PPP2R5B, PPP2R5D, PPP6C, PRDX1, PREPL, PREX1, PRKAA2, PRKAR2B, PRKCA, PRKCI, PRKCSH, PROC, PRPH2, PRR5, PRRT3, PRUNE1, PRUNE2, PSAT1, PSD2, PSMD2, PTGES,
PTGR1, PTGS1, PTK7, PTMS, PTP4A1, PTPN1, PTPRF, PTPRH, PTPRN, PURB, PYGB, RAB11FIP4, RAB26, RAB31, RAB39B, RAB3A, RAB3B, RAB3IP, RAB40B, RAB5B, RAB5C, RAB8B, RABGAP1, RABGAP1L, RADX,
RAET1G, RAI14, RAI2, RALGAPA1, RALGAPA2, RALGPS1, RALGPS2, RANBP10, RAP2A, RASA4, RASD2, RASSF2, RB1CC1, RBBP5, RBM20, RCAN2, REEP1, REEP2, REEP6, RELL2, REPS1, REPS2, RET, RETSAT, RFX2,
RGMA, RGS10, RGS2, RGS9BP, RHOQ, RHPN1, RIC1, RIMKLA, RIMS3, RIOK3, RIPK4, RMC1, RMND5A, RND1, RND2, RNF10, RNF114, RNF123, RNF138, RNF157, RNF182, RNF187, RNF20, RNF216, RNFT2,
ROGDI, ROPN1L, RPAP3, RPL28, RPS6KA1, RPS6KA2, RPS6KA5, RPS6KB1, RRAGA, RRAGC, RRM2B, RSPH4A, RSU1, RTBDN, RTN2, RTN3, RUBCN, RUNDC3A, RYBP, S100A10, S1PR1, SALL2, SAMD12, SAMD14, SAMHD1,
SAP18, SAPCD2, SAR1A, SARAF, SBF1, SBK1, SBNO1, SCAMP5, SCARB1, SCARB2, SCD5, SCGB1D1, SCN4B, SCN5A, SDC3, SDHA, SDK1, SEC11C, SEC14L1, SEC14L5, SEC22B, SECISBP2L, SEL1L3, SELENOO, SELENOP,
SEMA3F, SEMA4F, SEMA4G, SEMA6A, SEMA6B, SEMA6C, SENP5, SEPHS2, SEPTIN3, SEPTIN4, SEPTIN6, SERAC1, SERPINI1, SESN2, SESN3, SETD3, SETX, SFMBT2, SFRP1, SGTB, SH2D3C, SH3BGRL3, SH3BP5, SH3GL3, SH3GLB2,
SH3PXD2B, SHD, SHF, SHPK, SIK3, SIRT2, SKAP2, SKP1, SLAIN1, SLC12A6, SLC16A3, SLC17A5, SLC17A7, SLC1A5, SLC22A23, SLC23A1, SLC25A10, SLC25A11, SLC25A21, SLC25A23, SLC25A30, SLC25A39, SLC25A4, SLC25A42, SLC25A44,
SLC26A2, SLC27A1, SLC29A2, SLC29A4, SLC2A12, SLC2A13, SLC2A3, SLC2A4, SLC30A3, SLC30A4, SLC31A2, SLC35D4, SLC35F3, SLC37A1, SLC37A4, SLC38A1, SLC38A12, SLC38A3, SLC39A14, SLC39A9, SLC41A2, SLC44A2, SLC45A1, SLC45A4, SLC48A1,
SLC4A11, SLC4A8, SLC66A3, SLC6A4, SLC6A8, SLC7A2, SLC7A8, SLC8A2, SLC8B1, SLC9A7, SLITRK4, SLPI, SMIM10L2B, SMOX, SMYD3, SNAI1, SNAP29, SNAP47, SNAPC1, SNCB, SND1, SNN, SNPH, SNRNP48, SNTA1,
SNX2, SNX29, SOCS3, SOCS4, SORBS1, SORT1, SPAG9, SPATA17, SPEF1, SPICE1, SPRY3, SPSB3, SPTAN1, SPTLC2, SRCIN1, SREBF1, SRGAP2, SRPK2, SRXN1, SSBP3, ST3GAL5, STAC2, STARD5, STAT2, STAT3,
STC1, STIMATE, STK17A, STK24, STRBP, STUB1, STX1A, STX6, STX7, STXBP1, SUN1, SUSD4, SV2A, SWAP70, SYN1, SYNGR2, SYNPO2, SYP, SYPL2, SYT1, SYT12, SYT14, SYT17, SYT5, SYT7,
SYTL3, TAC4, TACR1, TAF3, TANC2, TAOK3, TBC1D16, TBC1D20, TBC1D24, TBC1D7, TBCD, TCFL5, TCP11L2, TDRKH, TEAD1, TENM1, TENT5B, TESK2, TEX15, TEX19, TEX2, TGFA, THBS1, THEM6, THEMIS2,
THSD1, TIAM1, TIGD3, TIMP2, TIMP3, TIMP4, TIPE1, TJP3, TLCD3B, TLCD4, TM2D2, TM7SF2, TMC6, TMCC2, TMCC3, TMEFF2, TMEM102, TMEM120B, TMEM130, TMEM141, TMEM151B, TMEM169, TMEM170B, TMEM184B, TMEM245,
TMEM25, TMEM255A, TMEM255B, TMEM270, TMEM38A, TMEM41B, TMEM59L, TMEM63B, TMEM63C, TMEM74, TMEM86A, TMEM8B, TMEM92, TMOD2, TNFAIP1, TNFSF9, TNIK, TOB1, TOM1L2, TOR1AIP2, TOR1B, TP53INP1, TPCN1, TPI1, TPPP,
TRAF7, TRAFD1, TRAK1, TRAM2, TRAPPC9, TRDMT1, TRIM25, TRIM36, TRNP1, TRPM4, TSC2, TSC22D2, TSPAN13, TSPAN15, TSPAN2, TSPAN3, TSPAN33, TSPAN9, TSPYL1, TSPYL2, TSTD1, TTBK2, TTC13, TTC21B, TTC38,
TTC7A, TTLL1, TTLL7, TTPAL, TTYH2, TUB, TUBA1A, TUBA4A, TUBB2A, TUBB2B, TUBB3, TUBB4A, TUBB4B, TUBGCP6, TUFT1, TXNDC16, TXNIP, TXNRD1, UBA1, UBE2G2, UBE2H, UBE2S, UBE3C, UBL4A, UBR2,
UBR3, UBXN1, UCP2, UGCG, ULBP1, ULBP2, ULBP3, UNC13B, UNC45A, UNC5A, USB1, USP2, USP32, USP53, USP9X, VAMP1, VAMP3, VAT1, VAT1L, VCAN, VCPIP1, VGF, VIM, VPS13A, VPS8,
VSIG2, VSNL1, VWA5A, VWA5B2, WASF3, WBP2, WDR17, WDR19, WDR26, WDR47, WDR54, WDR7, WDR83, WDTC1, WFS1, WHRN, WIPF2, WNT4, WNT7B, WNT9A, WRAP53, WSCD1, XPR1, YKT6, YPEL1,
YPEL2, YPEL3, YWHAB, YWHAG, ZBTB42, ZBTB7C, ZCCHC17, ZDHHC22, ZDHHC3, ZER1, ZFP41, ZMIZ2, ZMYND10, ZNF260, ZNF277, ZNF28, ZNF385A, ZNF556, ZNF664, ZNF761, ZNF774, ZNF775, ZNRD2, ZSCAN32, ZSWIM6

Down-regulated or lower (1856):
DOCK7, ABI2, HSBP1L1, NUP62, C5orf34, AP5S1, TRIM16, INPPL1, TIMELESS, FRMD6, MCM7, PEMT, ESPL1, UTP18, STRA6, SPATS2L, CCL2, LAMB3, PMF1-BGLAP, TBCA, MTX1, RAD23B, AIFM2, ECHDC1, BRPF3,
UBE2Q2, SAMD9L, DDX1, KCNMA1, CDC20, DPYSL3, PTPN9, MRPL40, FASTKD4, ABCC4, ALYREF, PBX2, RANBP1, TMBIM4, SH2D4A, HRNR, DSCC1, PPT1, DPY19L4, MRPL37, PUF60, POLR2M, PPP1R14B, IGFBP5, MLH1,
CXCL12, ZNF367, RIOX2, SMIM7, CAPZA1, ARL6IP5, ALG13, TMUB2, PBRM1, OLR1, XRCC5, ARTN, SLC35G1, RAB33B, MRPS18B, UBTF, CTSS, CPED1, RAD51, LDB2, LYSMD2, CAMKK1, ERLIN1, MCM4, KLHDC3,
SLC25A37, ZZZ3, ALG10B, CLOCK, B4GALNT1, AMER1, KHDC4, RPL30, SMG5, ZFY, IKBIP, ZNF428, PLEKHA2, TMEM11, CRLS1, KEAP1, DOCK1, PBK, SRSF3, YAP1, ZNF16, WEE1, NIPSNAP2, DICER1, TOE1,
NUP85, SPOCD1, MAPK1IP1L, PSMB9, TXN2, PTGR3, ITFG2, SLC12A7, GPATCH4, RBBP4, GMEB2, PLA2G4C, SPAG7, FUBP1, SLC35F2, TRAM1, ATIC, TCERG1, RUNX2, CKS1B, TNFRSF14, AGK, PTRHD1, DUS3L, AKT2,
SOCS6, GTF2I, ARMCX5, MYD88, NDST1, COL8A1, CEP20, WSB1, LRRC34, ARAF, CTSO, WNT5A, ISOC1, TMEM97, WDR76, UBA7, OIP5, MTFR2, PPT2, GPX1, IL4R, MRPL11, PNISR, EXO1, BCL2L13,
CCDC9B, ADSL, PTGES3, TDO2, CEMIP, RAB7B, NOP56, HERC6, MAGOHB, WDR4, EMP3, ZC3H14, DCPS, LRIG3, CSTF1, PRRX1, CCDC14, PMEPA1, KRCC1, COIL, FOXM1, LSM14A, MESD, PDCD5, STEAP2
